# CPC006 HT29 24H-BRD-K59962020-10.0

Organism: Homo sapiens
Source: Enrichr library LINCS L1000 Chem Pert
Set type: genes differentially expressed after treatment with a drug or compound
Resource: https://clue.io/

Up-regulated or higher (130):
- COTL1 (coactosin like F-actin binding protein 1)
- DYNC2LI1 (dynein cytoplasmic 2 light intermediate chain 1)
- SMC1A (structural maintenance of chromosomes 1A)
- CDC14A (cell division cycle 14A)
- FLT1 (fms related receptor tyrosine kinase 1)
- POLD4 (DNA polymerase delta 4, accessory subunit)
- ABCC3 (ATP binding cassette subfamily C member 3)
- ERLIN1 (ER lipid raft associated 1)
- CLEC1B (C-type lectin domain family 1 member B)
- FRMPD1 (FERM and PDZ domain containing 1)
- CCL25 (C-C motif chemokine ligand 25)
- ITSN2 (intersectin 2)
- HSD17B11 (hydroxysteroid 17-beta dehydrogenase 11)
- TRAP1 (TNF receptor associated protein 1)
- AKT3 (AKT serine/threonine kinase 3)
- EP300 (EP300 lysine acetyltransferase)
- CDH3 (cadherin 3)
- FBXO11 (F-box protein 11)
- CPD (carboxypeptidase D)
- ACSF2 (acyl-CoA synthetase family member 2)
- FAM53C (family with sequence similarity 53 member C)
- COL8A2 (collagen type VIII alpha 2 chain)
- PLS1 (plastin 1)
- PTK2B (protein tyrosine kinase 2 beta)
- CD81 (CD81 molecule)
- ABCA1 (ATP binding cassette subfamily A member 1)
- ADAM20 (ADAM metallopeptidase domain 20)
- IFT81 (intraflagellar transport 81)
- DNAH9 (dynein axonemal heavy chain 9)
- NQO2 (N-ribosyldihydronicotinamide:quinone dehydrogenase 2)
- ALDH9A1 (aldehyde dehydrogenase 9 family member A1)
- GRID2 (glutamate ionotropic receptor delta type subunit 2)
- USP14 (ubiquitin specific peptidase 14)
- GYS1 (glycogen synthase 1)
- AVIL (advillin)
- DNMT3L (DNA methyltransferase 3 like)
- NPRL3 (NPR3 like, GATOR1 complex subunit)
- ANP32A (acidic nuclear phosphoprotein 32 family member A)
- CDHR1 (cadherin related family member 1)
- HCRT (hypocretin neuropeptide precursor)
- PROS1 (protein S)
- CSHL1 (chorionic somatomammotropin hormone like 1)
- HADH (hydroxyacyl-CoA dehydrogenase)
- CSF2RA (colony stimulating factor 2 receptor subunit alpha)
- ATP11B (ATPase phospholipid transporting 11B (putative))
- TRIM13 (tripartite motif containing 13)
- EFCAB11 (EF-hand calcium binding domain 11)
- APOE (apolipoprotein E)
- CRBN (cereblon)
- FLNA (filamin A)
- RPS6KA1 (ribosomal protein S6 kinase A1)
- ETV2 (ETS variant transcription factor 2)
- TBC1D1 (TBC1 domain family member 1)
- MNAT1 (MNAT1 component of CDK activating kinase)
- DDX3X (DEAD-box helicase 3 X-linked)
- CNTN1 (contactin 1)
- ASGR2 (asialoglycoprotein receptor 2)
- DRD2 (dopamine receptor D2)
- PRKAG2 (protein kinase AMP-activated non-catalytic subunit gamma 2)
- EDA (ectodysplasin A)
- CACNA1D (calcium voltage-gated channel subunit alpha1 D)
- NOTCH1 (notch receptor 1)
- ANKRD12 (ankyrin repeat domain 12)
- STX1A (syntaxin 1A)
- ALDH1L1 (aldehyde dehydrogenase 1 family member L1)
- CLN5 (CLN5 lysosomal BMP synthase)
- CEP76 (centrosomal protein 76)
- FBXL6 (F-box and leucine rich repeat protein 6)
- PACSIN3 (protein kinase C and casein kinase substrate in neurons 3)
- MPC2 (mitochondrial pyruvate carrier 2)
- GFI1 (growth factor independent 1 transcriptional repressor)
- DCK (deoxycytidine kinase)
- H3C8 (H3 clustered histone 8)
- HNF4A (hepatocyte nuclear factor 4 alpha)
- AKR1C2 (aldo-keto reductase family 1 member C2)
- LINC03124 (long independently transcribed non-coding RNA 3124)
- SDHAF3 (succinate dehydrogenase complex assembly factor 3)
- CEP43 (centrosomal protein 43)
- EPN2 (epsin 2)
- CAPN9 (calpain 9)
- SIRT3 (sirtuin 3)
- CCDC144A (coiled-coil domain containing 144A)
- DCAF10 (DDB1 and CUL4 associated factor 10)
- PKP3 (plakophilin 3)
- GRM4 (glutamate metabotropic receptor 4)
- SLC38A6 (solute carrier family 38 member 6)
- SPPL2B (signal peptide peptidase like 2B)
- CBLL1 (Cbl proto-oncogene like 1)
- CYP2E1 (cytochrome P450 family 2 subfamily E member 1)
- SLC27A3 (solute carrier family 27 member 3)
- DNAJC6 (DnaJ heat shock protein family (Hsp40) member C6)
- JUN (Jun proto-oncogene, AP-1 transcription factor subunit)
- GDI2 (GDP dissociation inhibitor 2)
- SLC38A7 (solute carrier family 38 member 7)
- FSCN1 (fascin actin-bundling protein 1)
- C5 (complement C5)
- ASRGL1 (asparaginase and isoaspartyl peptidase 1)
- CREB1 (cAMP responsive element binding protein 1)
- ADH5 (alcohol dehydrogenase 5 (class III), chi polypeptide)
- APEH (acylaminoacyl-peptide hydrolase)
- CAV3 (caveolin 3)
- TNFRSF11B (TNF receptor superfamily member 11b)
- DHX9 (DExH-box helicase 9)
- IGLV6-57 (immunoglobulin lambda variable 6-57)
- APOOL (apolipoprotein O like)
- CORT (cortistatin)
- GNAT1 (G protein subunit alpha transducin 1)
- PMM2 (phosphomannomutase 2)
- ZC3H7B (zinc finger CCCH-type containing 7B)
- ABCE1 (ATP binding cassette subfamily E member 1)
- RIMS2 (regulating synaptic membrane exocytosis 2)
- RPA2 (replication protein A2)
- SNCA (synuclein alpha)
- CLN3 (CLN3 lysosomal/endosomal transmembrane protein, battenin)
- HUS1 (HUS1 checkpoint clamp component)
- BBX (BBX high mobility group box domain containing)
- STK10 (serine/threonine kinase 10)
- DPT (dermatopontin)
- MAIP1 (matrix AAA peptidase interacting protein 1)
- EPAS1 (endothelial PAS domain protein 1)
- ADCY2 (adenylate cyclase 2)
- BRD3OS (BRD3 opposite strand)
- PODXL (podocalyxin like)
- SRGN (serglycin)
- CAV2 (caveolin 2)
- ERGIC3 (ERGIC and golgi 3)
- RRP8 (ribosomal RNA processing 8)
- C2CD5 (C2 calcium dependent domain containing 5)
- CASP6 (caspase 6)
- THAP11 (THAP domain containing 11)

Down-regulated or lower (128):
ACAD8 ACTB ACVR1B ADAM3A ADAM5 ADCY1 ADGRE3 ADRB2 AGTR2 AHCYL2 AKAP8L ALAD ALOX12 AMD1 AMH ANKHD1 ANKLE2 ANKRD36BP2 ANXA2 ANXA3 APAF1 APPBP2 AQP9 ARFIP1 ARHGAP26
ARHGDIB ARID4A ARL1 ASB1 ASTN1 ATP2B1 ATP8B4 B3GAT3 BACH1 BCL6 BZW1 C8orf44 CACNA1I CASKIN2 CCNK CD47 CD86 CDC16 CDH18 CDKL5 CENPA CES3 CHD7 CHD8 CHD9
CLDN11 CLTC CNTLN COL4A6 COL5A1 COX5B CYP2C9 DAXX DBN1 DCAKD DEGS1 DLX4 DOT1L DRAM1 DUSP3 DYRK1B EED EGFR ELMO1 FBXO5 FERMT2 FGF2 FGFR2 FLJ11292 FOLH1
FRAT2 FUBP1 FXYD3 GABPB1 GABRG2 GFI1B GMIP GNAS GNB3 GNPDA1 GPATCH3 GPX7 GUCA2B GUCY1A2 H2AC6 H2AC8 HAMP HMGCS1 HROB HUNK INPP1 ITGB4 JMJD6 KIF14 KIR2DS5
LAGE3 LAMC3 LDAH MTCL1 MYL9 NENF NSUN6 NUDT21 PFDN1 PPWD1 PRUNE1 PSME2 PTPN21 PTPRC RB1 RPN1 SACK1E SLC37A4 SMC4 STAT5B TFDP1 TGFBR2 TIMM17B TNIP1 TXNL4B
WASF3 ZC2HC1C ZNF862
